Organism: Homo sapiens
Source: Enrichr library RNAseq Automatic GEO Signatures Human
Set type: genes differentially expressed between conditions of a GEO RNA-seq study

Up-regulated or higher (250):
ASCL1 ELK3 TMEM132B LHFPL3 GATD3 CPNE8 OMG MCC ARHGEF26 ZMAT3 RASGRP1 SMIM13 PPT1 RASGRF2 PARP9 ALCAM CPQ DTX3L GPR155 DIPK2A SPARCL1 DACH1 MOXD1 TOR1AIP1 CTBS
VAV3 F2R DLGAP1 BCAR3 HRH2 CXCL12 SLC35F1 VMA21 SUCLG2 GPM6B GPR12 TLR3 ZDHHC2 PTGFRN PRUNE2 SLC24A3 CFL2 TMT1A KAT2B ITGAV PRKAB2 PCDHGA10 TFDP2 TMEM263 MTMR10
AMIGO1 LRP4 LIPG ARHGAP19 RBFOX1 OLIG1 TACC1 ILDR2 FBXO32 SLIT2 F8 MATN2 PGRMC2 MAF GCLM TMED5 TGFBR2 EIF4E3 CTSO SNTB1 TMCO4 GNB4 HAS2 ANKRD20A2P CPVL
CYBRD1 PPP2R2B MYO1E ACBD5 CHRDL1 RABL3 NTRK2 SYPL1 CHDH ZNF423 TRAM1 PRCP BTG2 POPDC1 TGIF2 ABI1 ABAT EPM2A ARHGEF6 RAP2A PCGF5 LRFN5 BEND7 FGFBP3 LHFPL2
WASL PRNP MDFIC DUSP10 OLIG2 BCL2L11 ANGPTL2 PDGFC TGFB2 DUSP16 TMEM106B EPS15 RELL1 SH3D19 GRIK4 SH2D7 ADGRA1 SASH1 TTC33 CSGALNACT1 FAM199X RETREG1 RFTN2 RIN3 RUNX1
HSPA4L CYP2U1 CDKL2 SLC16A1 RP11-468E2.1 TMEM150C MEF2C PARM1 KLHL8 ANXA5 STK17A LHX2 WWTR1 GNG12 FRMD6 SYNM SLC25A20 ZC3HAV1 PLPPR1 TMEM255A HSPA13 RRAGD RHOQ RAB29 F3
SLC44A1 METTL8 DTNA SLC30A1 ABLIM1 LPL TMEM135 CALCOCO2 IMPACT STK17B LIMS1 SWAP70 OPRK1 TSPAN12 CALU SHISA6 ARL6IP5 UST SLC38A1 CGNL1 ALDH3A2 SCN4B SRGAP2C VSTM4 GOLM2
DBX2 TRIM16L SAMD4A FOXN2 FRMD3 TSPAN11 PTPRE CHN2 LRRN2 AL513122.2 SORCS2 ELOVL2 RAB31 PDCL COLGALT2 PRRX1 RBBP9 GPRC5B STC2 HADHB ST6GALNAC5 BTBD1 MGST2 SNX18 CHMP2B
UNC5B RNASEL JAG1 PLSCR4 EPB41L3 PRKACB BHMT SDC2 LDLRAD3 GAREM1 SLC11A2 SULF2 SEMA5A THBS2 RP11-124L9.1 NDP DPY19L1 RAP2C CHRFAM7A ITPKB REEP3 KCNQ3 CDK6 CDHR1 LAMP2
AP1S2 PDE1C FRMPD4 BHLHE40 PIK3IP1 PHF24 CTD-2132N18.3 RAB11FIP1 FGF1 ADARB2 HSD17B12 NRCAM APH1B PREX1 CMTM3 PAQR8 FGFR2 SLC7A2 SGTB NR3C2 TMT1B FGD5 TMED7 PGCKA1 AFF2

Down-regulated or lower (250):
SELENOO, ADRA2A, MTND2P40, PTCH2, DXO, ARHGAP39, GBA2, SAAL1, RASSF7, H2BC20P, NOMO3, RP11-641D5.1, CYTH2, MTG2, ITGAL, RP11-1212A22.4, BICDL1, LIMD2, DENND6B, PPEF2, SPSB3, AKAP8L, TMEM175, CHST5, ATP1B1P1,
GPC2, ADAMTS10, TARBP2, SLC25A22, PPP1R14BP3, INPP5E, GPRC5C, TUBG2, SH3GLB2, ROGDI, AC009022.1, CTSLP2, RP11-530A18.1, MATCAP1, HGS, P3H1, SLITRK1, SEPTIN7P9, C1QTNF9, CTXN1, RP11-152F13.13, BRICD5, DET1, BGLAP, LRCH4,
BIN3, WASH3P, AL031664.1, AGAP14P, BRINP2, RP11-617J18.1, CICP3, AC004951.5, CTRL, PHB1P9, MPRIPP1, RP11-1212A22.1, UPB1, RAPGEFL1, CPSF4, BOP1, ARVCF, KCNJ14, LFNG, ZMYND10, PEX11G, H4C11, DCAF15, LRRC24, DGKQ,
MIR9-1HG, TPRXL, TMEM184A, ABCC10, TRAPPC14, AC006978.6, RNF222, RP11-294O2.1, CENPT, TMEM191A, CYP24A1, FAM193B, LCN12, GSDMA, DUS1L, SMIM5, USF1, RP4-583P15.15, DHRS11, PLXNA3, GAD2, LRMDA, STRA13, OLA1P3, ACAN,
FBXW10, CABP1, LMBR1L, ZNF662, OR51E2, FGF17, WDR86, RP11-460E7.8, GPR83, SPDYE2, MFAP5, MEP1B, PLK3, AKR7A3, ZNF587B, NPDC1, RP11-159H10.1, PKD1P6, CPSF1, AL136097.1, PIP4P1, H2BC21, BHMT2, ARHGEF33, FBN3,
HES4, ZNF177, AC026348.1, RP11-250H24.2, PBX3, DMPK, SGPP2, H2BC8, MBP, SLC29A1, MAPK8IP3, RBCK1, PGP, HMGB1P35, SOX18, DOK3, RHOT2, KCNQ4, FOXO6, TLL2, NPIPA1, TMEM86B, TMEFF1, HLA-DQB1, PPP2R3B,
LLGL2, SLC22A7, COLQ, NPAS1, H2AC8, EPHB6, SIRT7, TMEM259, CAPN10, SHISA8, H4C5, UBALD1, SH3BP2, LL0XNC01-240C2.1, JMJD8, CLASRP, PTGES3L, SLC2A3P1, RP1-34B20.4, KRR1P1, ITGB1BP2, CCNI2, C4BPB, RIMKLBP2, CIMIP5,
CDK3, RPS6KB2, SLC25A29, RP11-192H23.4, UBE2S, ZACN, PLEKHG5, ANAPC2, MAST1, FIZ1, CARS2, H1-3, DOT1L, PTPN5, PLLP, TOR2A, CSPG4P10, NARF, HDAC10, DUSP8P5, ALKBH6, ECEL1, POLG, MRPL27, PRR4,
LIME1, PKD1, PCYOX1L, CYP4F30P, C19orf25, RABL2A, RP11-536L3.4, JAG2, ADAP2, U2AF1, NPIPB15, LTO1, DGAT1, WNT11, ZNF296, TRIM47, RP3-468K18.6, NPIPB9, ADAM1A, CNKSR1, AC005752.10, ATXN7L2, TRIM3, EMILIN1, MOB2,
C1orf159, PPP1R16A, CPNE6, CDS1, FAAH, E4F1, FCRL1, RP11-697E2.7, PKD1P5, TTC9B, RP11-108O10.8, H2AC19, CDC37, ADCK5, AC073333.1, UPK3B, EVL, DDX39A, YJU2B, PCDHB8, GRIP2, CDH24, RP11-317N8.4, HEXD, TMEM265

Gene set: Elavl2-Regulated Link Atlernative Neocortical GSE69092 1
Study: GSE69092
